Organism: Homo sapiens
Source: CM4AI KOLF21J CRISPRi Gene Perturbation Atlas, Harmonizome

Up-regulated genes (224):
EDNRB, OTUD6B, OR2H1, CCDC190, SP110, MRS2, SAMD3, CEACAM21, CCL5, VSIG10L2, HEY2, SERPINB3, LRRC36, LAMA5, TMEM9B, TBPL2, WAS, PLAAT3, ERVV-1, COPZ2, H4C12, CD69, EAF2, LYST, GREB1L,
CASQ2, CABCOCO1, DCDC2, POU2AF1, CCNG1, BPIFB3, MAS1, ZNF729, SRRM3, TTC36, RSPH10B, GRIP2, TEX55, FAIM2, DSG1, GGN, AVP, SPACA5, CES4A, HTD2, ODF4, SNRNP200, PMP2, KRT78, THSD1,
ANKRD53, SMIM43, HBZ, ACSS2, HEATR9, FRMPD1, SLC30A2, PGLYRP2, FAM184A, GPR143, SLX1A, GOLT1A, TMPPE, RMND5A, CYSLTR1, RAET1E, TPRX1, GAL, DSCAM, NAA11, OR2J2, MYLK2, UBR1, CSF3R, HTR3B,
RGS9BP, PRDM7, DIRAS3, VPS16, RORC, FUT6, NIPAL4, REV1, EFHB, VGLL2, TMEM86B, PPP2CA, REELD1, PLA2G4C, NLRP9, RAB17, OTOR, WNT10B, PHACTR2, MIP, ACSM2A, MARCOL, GPX3, SPATA31G1, IAH1,
MEIOB, GPAT2, KLK2, CFAP144, CLEC14A, B4GALNT1, TBC1D28, C22orf31, RFTN2, DUSP29, ACE2, KCNA2, C3AR1, SMIM35, SOX18, SLC9A5, MT3, ARR3, LMO4, WWP2, PALMD, GRAP2, ASCL1, SBSN, PPP1R27,
GIMAP8, HAMP, ENTR1, TMIGD2, HCRTR2, C17orf113, OR5V1, OR2A1, TSSK4, VSIR, PKP1, S100A14, PRPH, SOX5, SLC16A5, ESYT2, CPO, POPDC3, CXCL16, KLF1, ZFC3H1, TMEM156, POU4F2, PLVAP, ATP6V0E1,
SLK, FSHR, GPRC5A, CRYBB2, HHLA2, GRAMD4, PRSS33, ASAH1, GOLGA8O, CD3D, FRK, QRFP, TECRL, AANAT, OR12D2, CGB7, OR2V2, TMTC1, TRIML1, GCOM1, BATF, MAGEA3, CGB3, ONECUT3, GARIN1A,
CCDC70, MOV10L1, SLC45A2, RIN1, SLC5A7, LURAP1L, SNPH, CDK5R2, BHLHA15, ZSCAN4, NPPA, TBC1D26, ZNF398, TRAPPC10, RNF224, AFAP1, AQP7, CDK6, EPGN, CRYBA1, SERPINA11, MRPS15, ANGPTL6, CBLN3, OR4D1,
RAB12, DEFB108B, CIMAP1B, PRICKLE1, LRTM2, DYNC2I1, DAPL1, CELA2A, KRT15, GCSAML, FSAF1, SYN3, SLC22A16, MANEA, KRTAP5-10, HP, EDN3, KCNC2, PTK6, ALOX15B, GRK7, ART1, SNAP25, MSX1

Silenced gene: BLOC1S2
